Synaptic plasticity regulate autism summary, PMC5112273 (Table3)
Homo sapiens, Enrichr library Table Mining of CRISPR Studies

Study: PMC5112273
Set type: hits from tables of published CRISPR screens

Genes (11):
STXBP5, SYNGAP1, FMR1, PTEN, GRIN2B, DLGAP2, SHANK3, NLGN4X, MECP2, UBE3A, CDKL5
